Set: CPC004 HCC515 24H-pifithrin- ?-10.0
Species: Homo sapiens
Database: Enrichr library LINCS L1000 Chem Pert
Set type: genes differentially expressed after treatment with a drug or compound
Resource: https://clue.io/

Up-regulated or higher (133):
- AAGAB (alpha and gamma adaptin binding protein)
- ABCE1 (ATP binding cassette subfamily E member 1)
- ABHD6 (abhydrolase domain containing 6, acylglycerol lipase)
- ADAP1 (ArfGAP with dual PH domains 1)
- ADCYAP1 (adenylate cyclase activating polypeptide 1)
- ADRA1A (adrenoceptor alpha 1A)
- ANXA2P1 (annexin A2 pseudogene 1)
- APOBEC3A (apolipoprotein B mRNA editing enzyme catalytic subunit 3A)
- APOBEC3B (apolipoprotein B mRNA editing enzyme catalytic subunit 3B)
- ARG1 (arginase 1)
- ATP2A3 (ATPase sarcoplasmic/endoplasmic reticulum Ca2+ transporting 3)
- B3GNT1
- BAG3 (BAG cochaperone 3)
- BCL7C (BAF chromatin remodeling complex subunit BCL7C)
- BIRC3 (baculoviral IAP repeat containing 3)
- C2CD5 (C2 calcium dependent domain containing 5)
- CACNB2 (calcium voltage-gated channel auxiliary subunit beta 2)
- CAPRIN1 (cell cycle associated protein 1)
- CCKAR (cholecystokinin A receptor)
- CCL8 (C-C motif chemokine ligand 8)
- CCND2 (cyclin D2)
- CD93 (CD93 molecule)
- CEP97 (centrosomal protein 97)
- CFH (complement factor H)
- CHN1 (chimerin 1)
- CNOT8 (CCR4-NOT transcription complex subunit 8)
- CPD (carboxypeptidase D)
- CPSF4 (cleavage and polyadenylation specific factor 4)
- CRBN (cereblon)
- CXCR4 (C-X-C motif chemokine receptor 4)
- CYP1A2 (cytochrome P450 family 1 subfamily A member 2)
- DBI (diazepam binding inhibitor, acyl-CoA binding protein)
- DDX4 (DEAD-box helicase 4)
- DECR2 (2,4-dienoyl-CoA reductase 2)
- DLD (dihydrolipoamide dehydrogenase)
- DTL (denticleless E3 ubiquitin protein ligase adapter)
- DVL1 (dishevelled segment polarity protein 1)
- DYSF (dysferlin)
- EI24 (EI24 autophagy associated transmembrane protein)
- ERG (ETS transcription factor ERG)
- ESR1 (estrogen receptor 1)
- EZH2 (enhancer of zeste 2 polycomb repressive complex 2 subunit)
- GABPB1 (GA binding protein transcription factor subunit beta 1)
- GGCX (gamma-glutamyl carboxylase)
- GMPPA (GDP-mannose pyrophosphorylase A)
- GRK6 (G protein-coupled receptor kinase 6)
- H2BC4 (H2B clustered histone 4)
- HAUS5 (HAUS augmin like complex subunit 5)
- HMBS (hydroxymethylbilane synthase)
- HNRNPH2 (heterogeneous nuclear ribonucleoprotein H2)
- HTR5A (5-hydroxytryptamine receptor 5A)
- HUNK (hormonally up-regulated Neu-associated kinase)
- HUS1 (HUS1 checkpoint clamp component)
- IFI44L (interferon induced protein 44 like)
- IGHM (immunoglobulin heavy constant mu)
- IL13RA1 (interleukin 13 receptor subunit alpha 1)
- IL16 (interleukin 16)
- IL27RA (interleukin 27 receptor subunit alpha)
- INTS9 (integrator complex subunit 9)
- IPO7 (importin 7)
- ITGA4 (integrin subunit alpha 4)
- ITGB1BP1 (integrin subunit beta 1 binding protein 1)
- ITPKC (inositol-trisphosphate 3-kinase C)
- KAZN (kazrin, periplakin interacting protein)
- KDM4A (lysine demethylase 4A)
- KLHL9 (kelch like family member 9)
- KRT5 (keratin 5)
- KRT85 (keratin 85)
- L1CAM (L1 cell adhesion molecule)
- LAMP2 (lysosome associated membrane protein 2)
- LGALS8 (galectin 8)
- LOXL2 (lysyl oxidase like 2)
- LSM14A (LSM14A mRNA processing body assembly factor)
- LTBR (lymphotoxin beta receptor)
- MAB21L1 (mab-21 like 1)
- MACO1 (macoilin 1)
- MAN2B1 (mannosidase alpha class 2B member 1)
- MAPK1IP1L (mitogen-activated protein kinase 1 interacting protein 1 like)
- MOG (myelin oligodendrocyte glycoprotein)
- MPP3 (MAGUK p55 scaffold protein 3)
- MVB12B (multivesicular body subunit 12B)
- MYCBP2 (MYC binding protein 2)
- MYO1F (myosin IF)
- NASP (nuclear autoantigenic sperm protein)
- NCR1 (natural cytotoxicity triggering receptor 1)
- NEU2 (neuraminidase 2)
- NPRL3 (NPR3 like, GATOR1 complex subunit)
- NR4A1 (nuclear receptor subfamily 4 group A member 1)
- NRXN2 (neurexin 2)
- NSDHL (NAD(P) dependent 3-beta-hydroxysteroid dehydrogenase NSDHL)
- OGT (O-linked N-acetylglucosamine (GlcNAc) transferase)
- OR10J1 (olfactory receptor family 10 subfamily J member 1)
- ORC1 (origin recognition complex subunit 1)
- P2RY13 (purinergic receptor P2Y13)
- PCBD1 (pterin-4 alpha-carbinolamine dehydratase 1)
- PCSK2 (proprotein convertase subtilisin/kexin type 2)
- PEBP1 (phosphatidylethanolamine binding protein 1)
- PGAM1 (phosphoglycerate mutase 1)
- PNP (purine nucleoside phosphorylase)
- POLR2I (RNA polymerase II subunit I)
- PPP1R14B (protein phosphatase 1 regulatory inhibitor subunit 14B)
- PRKX (protein kinase cAMP-dependent X-linked catalytic subunit)
- PRNP (prion protein (Kanno blood group))
- PROM1 (prominin 1)
- PRPF18 (pre-mRNA processing factor 18)
- PSMD10 (proteasome 26S subunit, non-ATPase 10)
- PTK2B (protein tyrosine kinase 2 beta)
- RAB2A (RAB2A, member RAS oncogene family)
- RAD50 (RAD50 double strand break repair protein)
- RB1 (RB transcriptional corepressor 1)
- RBPMS (RNA binding protein, mRNA processing factor)
- SOS2 (SOS Ras/Rho guanine nucleotide exchange factor 2)
- SYNGR3 (synaptogyrin 3)
- TAF1A (TATA-box binding protein associated factor, RNA polymerase I subunit A)
- TAPBPL (TAP binding protein like)
- TBC1D1 (TBC1 domain family member 1)
- TCEAL4 (transcription elongation factor A like 4)
- TCF12 (transcription factor 12)
- TCTN1 (tectonic family member 1)
- TIMM44 (translocase of inner mitochondrial membrane 44)
- TIMP3 (TIMP metallopeptidase inhibitor 3)
- TJAP1 (tight junction associated protein 1)
- TNFAIP8 (TNF alpha induced protein 8)
- TRPM3 (transient receptor potential cation channel subfamily M member 3)
- TXNRD1 (thioredoxin reductase 1)
- UBAP2L (ubiquitin associated protein 2 like)
- UBR7 (ubiquitin protein ligase E3 component n-recognin 7)
- ULK2 (unc-51 like autophagy activating kinase 2)
- VHL (von Hippel-Lindau tumor suppressor)
- WASHC3 (WASH complex subunit 3)
- XPNPEP1 (X-prolyl aminopeptidase 1)
- YME1L1 (YME1 like 1 ATPase)
- ZWILCH (zwilch kinetochore protein)

Down-regulated or lower (72):
ADCK2 AKR1C1 ALDH3A2 AP3S2 ARHGAP35 ARHGEF16 ARID5B ARL2BP ASAP3 ASMT ATG3 ATP2B1 ATXN7L1 BABAM2 BFAR BLNK BLOC1S1 CACNB1 CALCB CALM1 CAPRIN2 CASP10 CBLB CCDC33 CCDC40
CDC14A CEP164 CEP83 CIB2 COL10A1 COL11A1 COL16A1 CPNE6 CRB1 CREBBP CREBZF CSNK2A1 CSPG4 DCP1A DCPS DHRS2 DNAAF2 DPYD DYRK1B EHD2 EPB41L1 ESRP2 FAT1 FLOT1 GABRA4
GOLGB1 GREM2 HCN2 HESX1 ICAM1 IDH2 NAV2 NEDD4L NTRK2 PPID PPP1R17 PSMG1 RASGRF1 RETREG2 RFNG SKIC2 TNFRSF4 TRIM13 WDR83OS WIPF2 ZNF862 ZNF91
